Gene list: 1-NITROPYRENE
Species: Homo sapiens
Database: Harmonizome dataset LINCS L1000 CMAP Chemical Perturbation Consensus Signatures
Description: A nitroarene that is pyrene substituted at the 1-position by a nitro group. A by-product of combustion, it is the predominant nitrated polycyclic aromatic hydrocarbon emitted in a diesel engine. (Chemical Entities of Biological Interest Ontology, CHEBI_34107)
Set type: small molecule perturbation
Association: gene-small molecule associations by differential expression of gene following small molecule perturbation
Measurement: gene expression by L1000 assay

Increased expression (5):
SNAP25, RPS4Y1, CSNK1A1, RIMBP2, NRG2

Decreased expression (11):
CASP2 PCNA MAVS RARRES1 TRIM16 TRAPPC3 RNF125 DOCK5 HNRNPL C1S MPHOSPH8
